LY-225910
Homo sapiens, Enrichr library LINCS L1000 Chem Pert Consensus Sigs

Set type: genes differentially expressed after treatment with a drug or compound
Resource: https://maayanlab.cloud/sigcom-lincs/#/Download

Up-regulated or higher (249):
HAUS2 AEBP1 TBC1D16 MMP3 FABP5 MT1HL1 IGFBP2 HLA-B MT1H CLDN7 TCL1A BCL2L1 MXRA5 HBB MAB21L2 FGFR1 ETHE1 REG1A CDK5RAP3 PCGF2 TPP1 REG3A RETREG1 ASCL1 LAGE3
LPL COL6A1 MME HNRNPL MLF1 CFTR PKM CCT6A EPCAM KIAA0040 IKZF1 RGCC TUBB2B RRAGD RUBCNL SLC4A1 CXCL12 PRRX1 GREM1 RARRES2 CDC20 FAM111A CD209 CA12 ALDOA
RBPJ EIF5A DCT DDIT4 MT1E DEFB1 CXCL3 CBX3 CR2 ACTG2 POU2AF1 MPP1 SEC61G CHI3L1 GTF2H3 ZNF160 REC8 ANGPTL2 TMOD1 FKBP9 LRIG1 MFHAS1 UCHL1 IFI27 EPN2
CHAC1 PSPH APOLD1 HOXB7 LPAR1 AREG PALLD CHMP7 KDM3A CXCL1 CHL1 SYNGR2 ZNF665 ACOT9 COL6A2 ALAS2 ZKSCAN1 METRN TCF7 MT3 IGFBP5 SLAMF1 TXNIP RARRES1 HOXB6
SRPX CPT1A COL1A2 RAMP1 KLK11 PDGFRL IRF7 HSPA2 MAGEA6 MAN2B1 EFEMP2 MT1X GOLM1 STC1 CTNNB1 MMD LIF E2F5 SPOCK1 SGCE TMPRSS3 MMP12 RNASET2 DPYSL2 ICA1
IMPDH2 ZNF721 SOD2 CBS ASPN CCL22 IRF4 MT1M COPZ2 MT1G IKBKE OAS2 CD9 SMYD2 HBD MAGEA3 MFAP5 IFITM1 MAL EMP1 HERC6 OSBPL3 OPHN1 ALOX5 ATP8B1
THBS2 UCP2 MTUS1 SFRP4 SLC7A1 SLC7A11 RCAN1 NUP85 IVNS1ABP CTSK P4HTM MTHFD2 G3BP1 TSPYL5 CD1B SERPINA5 CASP2 PLEKHB1 ASNS ZBTB16 CCDC86 EPS8 SYT17 CXCL5 COL3A1
GCA EGF PFKFB3 REPIN1 TFRC JAG1 COG2 LEF1 CD44 CEACAM5 MMP10 PCOLCE ENO2 MX1 CBR3 SLC12A2 MT2A TRIM28 TOR3A ITGA6 MMP1 MS4A1 RGS10 GMPR SCN3A
OLFM4 RPL36AL CD38 G0S2 TM7SF2 CXADR SLC1A1 CRK WDTC1 FOXG1 TNFRSF11B IFI6 TYRP1 ZNF611 VOPP1 MX2 LSM5 KRT19 PLAU F12 IL1R1 ZNF586 SPRR3 CFD IDH2
CLGN PAN2 NOP56 NEBL LCN2 STEAP1 TMEM158 MT1F TFF3 OXTR LTBP1 XPO7 PCP4 CLDN3 IL17RB EIF1AY XPOT RBM3 RHCG CDH17 KLK12 SPON2 TXN CXCL6

Down-regulated or lower (246):
GATA6 SOX11 DDA1 GGT1 SQLE KCNJ16 KIF16B DTX4 CPB1 IGSF3 GADD45B RB1CC1 UFC1 MS4A4A CASD1 ORM1 SRC DLX2 STK26 REEP1 KCNJ15 STAR LY6E SPART CEACAM6
RCAN2 GALNT14 LGR4 PTPRM PGC CX3CR1 UBE2A KRT10 TMEM267 TP53BP2 MSLN NR3C1 PTGER4 MAMLD1 OLFML2A PLXNA2 NR4A1 VAMP8 CGA ADGRG6 ZFP36L2 PRKCA THBD PPP2R5E MGAM
SMURF1 LDHB SIK1 FLRT2 AKR1B1 DKK1 CYP4B1 JMJD6 STARD13 CA4 CAPN6 UVRAG GALNT1 TXNL1 CREBBP AQP3 CTSZ NEFH BASP1 WT1 CXCR4 SPINK2 NDNF STMN2 SLPI
DPYD CCL5 GLIPR1 LDLR AKR1C2 TASOR2 UBR4 ATP5MF ZNF512B NTS LRP2 RNF128 CLEC2B NRGN PBX3 DMTF1 SSR4 LEPROT GPER1 NKX2-1 PON2 SLC9A6 PLK1 DNAJA3 RXRA
TMEM41B S100P PAK1 DLK1 TBC1D9 GSTA1 NSDHL IDI1 AKR1C3 VLDLR CAPG AHR SIDT2 TYROBP SERPINB8 ID4 DENND1B YPEL5 ADGRL2 MEIS2 RRP12 ENC1 EZR NAV3 SFTPD
NRP1 PCSK6 LAMTOR5 PEG3 GBP1 SERPINA1 CD1D MTCH1 LAMP5 VPS28 CD36 FOSL2 MS4A6A PARP8 WDR7 ST3GAL5 RBMS1 SOWAHC ADCY9 TLE4 RABEP2 UBE2D3 PHACTR2 DHCR24 LGALS1
FAM13B HERC1 CUX1 SLC16A4 GZMA STAT6 RCOR1 TSC22D2 PTS STXBP2 AKR1C1 FGG RBM15 CALML5 CST1 KIF22 FOS TOR1A TCF21 MAP7 LTF SUPT3H SERPINB7 KIF20A PDLIM3
CLIC3 RHOB CNOT4 HMGCS1 PUF60 DNAJB9 ID1 MMP9 ARID4B SMC1A TIMM13 KLHDC3 GPAA1 FLRT3 PLEKHA5 KCNK3 HSPB8 FGF13 SC5D NR2F2 HPGD OPN3 DPM3 AKAP9 HNRNPA0
TRAPPC3 SNAP25 RAB5C PDE4D ID3 NEFM GRB14 S100A8 PCSK2 TPSAB1 P3H2 CSTA CHP1 MTMR11 MSMO1 APOBEC3G MED17 CES1 TBX2 GPATCH8 IGSF1 FN1 TAGLN SERPINB2 LGALS2
JMJD1C GALNT11 NCOA2 CNPY3 HOPX AKR1B10 KRT7 TMEM14A PDIA3 HES1 VNN1 NPR3 OBSL1 FXYD6 SLC4A4 C7 LAPTM4A GABARAPL1 FNDC3B NKG7 YTHDC1
